Gene list: CPC006 MCF7 24H-emetine dihydrochloride hydrate (74)-0.63
Species: Homo sapiens
Database: Enrichr library LINCS L1000 Chem Pert
Set type: genes differentially expressed after treatment with a drug or compound
Resource: https://clue.io/

Up-regulated or higher (153):
DCT, CD3G, FHL1, ACSL3, ARPP19, DLGAP2, CRHR2, ASIC2, IPO13, ICOS, AIF1, NUDT9, CERS4, EIF3M, CD40, EDNRA, HAUS5, ANKRD17, BAIAP2, NUSAP1, KLHL21, HIVEP3, FZD8, EDA, H4C5,
FOXC2, AGPAT4, KXD1, GGCX, DDR2, ITSN1, CPPED1, GFRA2, DDT, ARHGAP25, EIF5B, BAHCC1, KCNK1, CX3CR1, IGFBP1, HOMER2, TNFRSF4, AQP1, ECH1, PPIL2, CDK6, TBPL1, FBXO9, FDFT1, HNF4A,
CRHR1, BCLAF1, CRYGB, SSTR3, TAF10, NUDT7, SLC3A2, ZNF93, COL4A6, GABRB3, HNRNPM, EGF, PWP1, SESN1, ITGB1, CD44, ALDOC, ASMTL, CUL4B, PIGB, SH3BP5, FOXF1, RFPL2, GPR63, CYP4A11,
TIMM9, ATXN10, FKBP4, NFIB, LDAH, HOXA10, GINS2, APOO, CEP57, GAD1, AGFG1, FAM153A, COMMD10, SLC22A1, BPHL, COQ8A, ZNF839, AIP, BHLHE40, ZRSR2, BAG4, ERAP1, ADD1, NPC1, SYK,
FGF5, WFDC2, XPNPEP1, JPT2, BMAL2, ATP2B2, URI1, PLXDC1, ZZEF1, PLK1, CALM1, TLCD3A, DNAJC24, HTR3A, LHX1, CTTN, HCG4B, INHBE, ZNHIT1, ADO, ATRAID, CBX3, TP53I11, CD52, PLXNA1,
MRPL19, GOLGA2, ABHD2, PRKCQ, CYLD, CKB, BEST2, ATG4B, CSF2RA, RIPOR2, CHRNA4, TBC1D1, COBL, ZNF528, BMP7, DYNC1I1, GOSR1, HSF1, FGF6, EHD1, SPEN, EXOG, GRK6, CAV1, ZNRF4,
DPP6, ABCF2, EXOSC7

Down-regulated or lower (238):
AAGAB, ABCC3, ABHD6, ADAM5, ADAMTS2, ADARB1, ADH5, ADSS2, AGGF1, AKAP1, AKAP9, ALDH6A1, ALDH8A1, AMBRA1, AMELY, ANK1, ANKMY1, ANKRD26, AP3S2, APBB2, APC2, APOE, APOOL, APRT, ARHGAP12,
ARHGAP28, ARRB2, ASB4, ASB8, ATF7IP, ATIC, ATP5PF, ATP6V0A1, ATP6V1D, BABAM2, BARX2, BATF, BBIP1, BIRC2, BMP1, BUB1, BZW1, C1orf56, C2CD5, C2orf68, C2orf72, CA12, CACNG2, CACTIN, CACYBP,
CALCRL, CALR, CAPN3, CAPN9, CASQ2, CBLL1, CCL8, CCT6A, CD53, CD55, CD6, CD7, CD80, CDC42EP3, CDH9, CDK2, CDK4, CDKN2A, CDS2, CENPC, CFLAR, CHRDL1, CHST5, CIAPIN1, CLASP2,
CLEC5A, CLOCK, CLPX, CLSTN1, CLTA, CMKLR1, CNOT4, COA1, COA3, COPB2, CORO2B, CORT, COX7B, COX7C, CPA2, CPNE6, CRHR2, CRISP3, CRK, CRTC3, CRY2, CRYBB1, CS, CSAD, CSTF1,
CTNNA1, CUL5, CYP2W1, DAPK3, DBR1, DCAF16, DCAKD, DENR, DEXI, DGCR6L, DHX9, DLGAP4, DLK2, DNAJC9, DOCK6, DSC3, EDNRA, EFCAB14, EFR3B, ELOC, ELP4, EML3, ENTPD7, EPAS1, EPN2,
ERBB3, ERG28, ESR1, ESYT1, ETAA1, EVA1B, FAM182B, FAM222B, FAM3C, FASTKD5, FBXL15, FBXO2, FBXO24, FDPS, FGF18, FGFR1, FKBP1A, FLAD1, FLJ11292, FLOT1, FOXO4, FRK, FRMPD4, FRS2, G3BP2,
GATA2, GFI1, GGA2, GHR, GINS3, GIPC1, GM2A, GMNN, GNAI2, GNAQ, GNPAT, GNRHR, GORASP2, GRAMD1C, GRIN1, GRM4, GRTP1, GSDME, GTF2E1, GTSE1, GUCY1A2, GUSBP11, H2BC8, HEPH, HFE,
HIGD1B, HMGXB4, HSPH1, HTT, IDUA, IFFO1, IGF2R, IGFALS, IGHM, IL27RA, ITGA2, ITGAM, KIFBP, LAMP1, LBR, LDAH, MACROH2A2, MAGOHB, MAPK13, MAPK9, MAPKAPK5-AS1, MELK, MEST, MSH6, NAV2,
NAXD, NET1, NOTCH1, NRG1, NSUN6, NTRK2, OSER1, P2RY2, PEX11A, PGGHG, PKP3, PLEKHJ1, PLPP1, PMM2, POP4, PPY2P, PTGER4, RAP1GDS1, RETREG2, RRP8, SACK1E, SATB1, SCCPDH, SMARCA4, SNCA,
SPACA9, SUGCT, TIMM17B, TMEM258, TNFRSF11B, TOR1A, TP53, TRIM2, TSPAN3, VCAN, XK, ZDHHC6, ZNF329
